MROH1
Homo sapiens, Harmonizome dataset CM4AI KOLF21J CRISPRi Gene Perturbation Atlas

maestro heat-like repeat family member 1.  (NCBI Entrez Gene Database, 727957)

Set type: gene perturbation
Association: gene-gene perturbation associations by differential expression of gene A following perturbation of gene B
Measurement: gene expression by RNA-seq

Increased expression (231):
CFHR3, HCRTR1, MAGEA2, DCAF4L1, PKD1L1, RIMBP2, CCL3, CSTL1, SIGLEC5, SSTR3, TMEM176A, ENTHD1, SCN2B, GJA3, SIX3, FOLR1, PDE6A, PDE6C, GRHL3, OR11H4, EQTN, VTN, ZNF556, PARP10, SMIM5,
AIPL1, PRR29, NMUR2, GPAT2, EPHB3, NR4A3, RNASE6, RNASE7, MEIG1, C2orf78, TSHZ1, MYO1G, PSCA, MEIKIN, KIF2B, WNT8B, NAA11, OXT, ATOH1, TAS2R13, SLC39A12, MS4A12, CIMIP4, CCDC163, GBP4,
CXCL13, STMN4, PKD2L1, TAF9B, SMPX, ADRB1, PAPOLB, CFAP206, ODAPH, TMEM225B, CIMIP7, PRR20G, WASL-DT, ADAMTSL4-AS2, RPS21-DT, NHERF4, C17orf113, ZNF593OS, H3C3, CYLC1, RDH8, HTR3C, CYP3A4, OR2AT4, LDHAL6B,
CBLN3, CD48, MAGEB3, PTPRH, PRB4, KLHL33, SCRT2, OR2A14, GDF10, F5, SLC22A8, SYT15, ABCB11, TMEM119, VCX3B, GLIPR1L2, S100B, KLRF1, ZNF98, CHRFAM7A, CPSF4L, HSPA1L, DGCR6, IL21R, RNASE11,
WFDC6, TRADD, MAMLD1, HHLA2, THTPA, DUSP26, GP1BB, A3GALT2, LRRC46, NOG, RNF112, LRTM2, PIH1D2, SCARF1, EPGN, TTC16, KCNA7, ESPNL, GBX2, SMPD1, EVI2A, FCER1A, BTG4, CCDC170, FAIM2,
DCN, LRRC15, ITGB7, CRYBA1, FCRLB, CTSW, PRTN3, PGR, SLC38A3, SIDT1, NTSR2, TTC36, CD8B, IFNE, PPEF2, STMND1, ACKR1, PIK3C2G, EPX, FZD1, LRRC38, LPA, DCAF8L2, LRRC74B, STOML3,
FOXG1, WFDC10A, ALKAL1, RENBP, UBE2D4, LFNG, PAQR9, MPRIP, TBC1D24, SLC51A, CDK14, ZNF775, ALOX12B, DNAH8, MED6, PRKAR1A, SEL1L, H1-10, CORIN, LSMEM1, PRAM1, ANKRD37, CFAP73, SCG3, MRPS18A,
B3GALT6, ZNF280D, MRPL20, GLIPR2, ITGA10, IRAK3, CTNNAL1, STX2, ECE1, ABCA2, PCGF3, ABCF2, THY1, LDLRAD2, DAW1, KLHL25, MBOAT4, FLCN, CNR2, SPMIP3, RAMACL, IGSF6, TLE5, IFT56, ZNF841,
RAB13, UQCRFS1, ONECUT1, CHKA, LAD1, RHPN2, TP53BP2, ENPEP, MORF4L1, BAHCC1, MRPL33, ZNF671, GNB1L, SPATS2L, TMEM45A, KICS2, PPP1CC, ATP5F1D, RANBP3, CUTA, POLR3G, FLOT1, NPM3, ZBTB26, ADAM17,
NDNF, SPRYD7, TMT1A, CCDC192, FAXDC2, PPME1

Decreased expression (100):
HSF5 DNAH6 TMT1B NEURL1 PLA2G4A SART1 ESR1 SDSL EMCN TMEM184A PRB2 P2RX7 S1PR1 CD96 TMEM215 GRIN1 HES4 ARR3 ABCG4 GPRC6A SMIM45 LMO1 PDCD1 PLA1A IL1A
OR2B6 DRD3 CHRNB2 ARHGDIG MAGEH1 ZNF548 PDCD6 NSUN2 EML5 DLEC1 NANS ZNF66 NPC1 SF3A1 SLC12A7 CSRP1 DEUP1 C1R ZNF14 BEND3 NUDT22 CUL2 ZSWIM8 RAB15 HNRNPUL1
FAAP24 BAMBI CCDC186 CUEDC2 PRMT5 WLS WDR5B CFAP20 PAK4 NBPF9 EPSTI1 CRAMP1 HLA-C WSB2 CSPG4 UBE2QL1 FANCD2OS TIAM2 LGR5 OCA2 ITIH4 FRMD1 TPTE2 B3GALT2 NRG1
KIF3C PDLIM1 TRIM54 TYW1 SFXN2 MAMDC2 MED25 PCYOX1 CBLN1 PABPC5 IGFBP5 SMC3 NCAPD2 MAFF GADD45G ANAPC16 PIGW KIAA0513 SP4 USPL1 CCNT2 MAP3K5 TUBA1A MYLIP NCAM1
